Organism: Homo sapiens
Source: Enrichr library LINCS L1000 Chem Pert
Set type: genes differentially expressed after treatment with a drug or compound
Resource: https://clue.io/

Up-regulated or higher (140):
ABI2 ACTL6B ADAM28 ADCY9 ADGRG1 AK2 AOX1 ARHGAP12 ATP6V0A1 ATP6V0E1 BTF3P11 C2orf72 CA3 CACTIN CALU CALY CAPRIN1 CBLL1 CCDC30 CCT8L2 CDH3 CHERP CLCNKB COCH COMT
COPS8 CRB1 CYP1A2 CYP2E1 CYTH1 DCAF11 DDX47 DENND3 DLGAP2 DNAH6 DST DUSP11 EHD2 EPS8 FAM182B FOXM1 FZD9 GCLC GNG5 HBS1L HNRNPD HUNK HUS1 HYAL4 IDH2
IER3IP1 IFNA14 IFNGR1 IFNW1 IFT122 IFT74 IL11RA IL12A IL16 INO80B INTS9 IQCK ITGA4 ITGB3 ITGBL1 ITPR1 JMJD7 KAT8 KCNAB1 KCNQ2 KIAA0509 KLHL20 KLHL26 KRT31 KRT4
LAMP2 LIMCH1 LRPAP1 MARS1 MPP3 MYO9B NAV2 NCR1 NOX1 NOX4 NPAS1 NPBWR2 NPDC1 NPHP4 NPR1 NR2F6 NR3C1 NR4A3 OPRPN PATJ PGAM1 PIGF PITX3 PLPBP PMP22
PMPCA PNLIPRP2 POLR2I PPFIBP2 PPIA PPP3R1 PRAMEF11 PRG4 PRNP PRR14 PSMB5 PSMD10 PTGES PTMA PTPN21 RACGAP1 RARB REEP4 RPS6KB1 SIGLEC8 SNCA SPAG7 SPICE1 ST3GAL6 SYNRG
TANC2 TCF12 TCP10L TG TGFBR2 TMEM97 UBR7 ULBP1 WDR7 XIST ZBTB24 ZCCHC24 ZKSCAN4 ZNF407 ZWINT

Down-regulated or lower (79):
CACNB1, FAM149B1, ESRRA, COASY, PLEKHJ1, ESS2, SH3BP5, DPP6, BGN, CEACAM8, FGF5, NOP14-AS1, AP1M2, TEX41, ASAP3, CHMP6, DNAH17, SATB1, KYAT3, ETV6, HCN2, PTPN1, CASP2, CROCC, BTF3,
DOCK5, CHN2, PSMD9, AIMP2, HLA-B, HLA-DMA, ARMC9, ATP4A, ATP2C1, ALX3, COBLL1, BMP1, TMEM268, CARMIL1, EXOC2, ATG3, DEPDC5, FBXO9, ANKRA2, LPGAT1, EXTL3, ANXA11, ARHGEF2, DOCK6, CDC40,
RIGI, ABCA5, RPS6KA1, ARF1, CEP170, P4HTM, CDC42EP2, DDX6, CHMP1B, DYNLT1, CEP131, SPDEF, BTC, DRAM1, ATPAF2, CABIN1, DICER1, RBM48, CCDC92, CHST3, FOXO1, LINC01565, BLZF1, GGTLC2, ACYP2,
RALGDS, YJU2, CADM1, GAPDH

Gene set: CPC006 HA1E 24H-BRD-K53414658-10.0
